Organism: Homo sapiens
Source: Enrichr library LINCS L1000 Chem Pert
Set type: genes differentially expressed after treatment with a drug or compound
Resource: https://clue.io/

Up-regulated or higher (34):
ABCC8 ANGPTL2 ANKRD36BP2 AOAH ASGR1 BABAM2 CACNA1I CCKBR CD33 CD6 CHD7 CLDN7 CNPY2 CRY2 CYP2A7 DDX49 DNAJB5 DR1 ETS2 FERMT2 FMO2 GABRA4 GOSR1 GULP1 GYS1
GZMB KLHL21 NR0B1 PPIG RECK RMC1 TOR1A VPS26C ZNF821

Down-regulated or lower (61):
PSMB5 ABI2 ENDOU KCNA3 DHX9 PTMA MPZL1 CLU KBTBD2 DNM1L DUSP6 INO80B MLEC HOXB8 PNMA2 IQCK ALDOA ABR IL21R ALDH9A1 SYNRG CCKAR BNC2 CPD NRTN
USP15 PHKA1 SNX11 KATNA1 CAPG ANKLE2 WSB2 TJAP1 EDA2R MIA2 ALOX5AP PPP2R5D PCBD1 DNAI2 PARD3 FBXO11 ASB4 MOG TGFBR2 TCP11L1 IGF2BP2 CCHCR1 MAGI1 CEP68 OR1D2
WNT7A CEP76 COPZ1 KCND3 IGKC ACTL7A HSPG2 P2RY13 CLEC1B BNIP3 IGHMBP2

Gene list: CPC006 RMUGS 6H-BRD-K73319509-40.0
